Organism: Homo sapiens
Source: Enrichr library RummaGEO DrugPerturbations 2025
Set type: genes differentially expressed after treatment with a drug or compound
Resource: https://rummageo.com/

Up-regulated or higher (981):
WNT10A, IQGAP1, TMEM64, UBL4A, RND1, NAA10, AP1B1, PKHD1L1, ARAP1, ZFYVE9, PSME3, RPS26, EZR, VOPP1, VPS29, OXR1, PLEKHO2, LRCH3, FLOT2, NUDT14, ZNF551, JMJD8, FN3KRP, RCAN3, SRPRA,
ARFGEF1, ARHGEF6, TOMM22, HMGB3, PTBP1, HLA-F, KANK2, PLXNA3, RASGRP1, TRIO, SLC35B1, PTPN13, MYL6B, EMD, ZNF32, SLC7A8, GATAD2A, STAT1, RUBCN, ACTN4, ZDBF2, ADGRE5, GANAB, INTS8, SLFN13,
FARP1, RBIS, RBM28, RNF11, PIP4P2, CHMP7, PFDN6, ATP1A4, POT1, DHRS4L2, DENND4A, GDI1, VDAC3, PANX1, CCNA1, UBR5, UBE2Q2, VRK3, PLP2, MLEC, IFNGR2, TMBIM1, PCGF5, TRIM4, SEC61A1,
DNAJA3, COX7A2, NAA60, STAT5A, TAPBPL, HOMER2, PTDSS1, LEPROTL1, EBAG9, PES1, PLAC8, E2F5, FTL, IMPA1, SNX18, APOBEC3C, ZNF146, COX5A, TANC2, BRD1, RRM2B, NUDCD1, COX7C, TMEM165, RAD54B,
ANXA11, WHRN, RNF185, SLC35E1, DECR1, MAPK1, MAP3K3, ENPP2, RUSF1, STIM2, LRRC8C, BST2, B3GALNT2, CD83, WIZ, WWP1, YES1, ZNF740, CEBPG, MKLN1, NOTCH2NLB, TSPAN3, BCAP31, VIRMA, ZSCAN22,
IL2RG, CTPS1, BIRC3, KDM7A, TACC1, SEC11A, NPLOC4, UBN1, KDM2A, CDC42SE2, TM9SF2, ENOX2, TBC1D3D, BMPR2, HACD3, TRNAU1AP, NIPA1, SLC25A32, TNFRSF14, PON2, CYB5R3, GPR132, ZNF766, BDKRB2, PRR5,
CRELD2, SELENOF, EVC2, GAB3, NDUFA5, FCGBP, MAP3K14, RTCB, PIR, NFKB1, CYLD, TMCC3, CCND1, PRKCZ, KIAA0930, BCL2L11, INTS14, SARAF, FAH, MED17, ZNF532, MAN2A1, MCOLN2, PROC, ZKSCAN1,
NIPSNAP1, HIPK3, C2CD5, NIPAL3, PTPMT1, GYPC, RPN1, TXNIP, CAMK4, RAC2, PFDN5, JAK3, CBLN3, STK38, NUP205, EVI2B, DKC1, FCHSD2, SLC1A4, AGAP3, TRIM47, SYNE3, YWHAZ, VPS4B, ZNF234,
PRR14L, IRF2, NECTIN1, SIN3A, MRPS35, PTGER4, ADI1, DDX3Y, PCK2, PDE7A, CANX, AKAP13, DDX60L, ACOT8, DENND1B, GSR, GPN3, L1CAM, INTS9, TP53INP1, PLEK, PSMB8, SLC39A7, DST, GALNT2,
DEPDC5, TXNRD1, DCAF12, PGM2, METAP1, COPZ1, RABGAP1L, CD151, NME4, P2RY8, RPS8, ABCC4, HCK, NCAPG, SEC14L3, PIM2, CUX2, JCHAIN, NMI, HIPK2, PPP1R12C, ABHD3, HSCB, CDK6, CBFA2T2,
VBP1, GMFG, SMARCC2, CCDC85C, ZBED1, PDIA3, TMEM205, EIF3D, PHGDH, STT3A, HYOU1, LRP8, ATP6V0B, ADD3, CASD1, TFDP2, VTA1, PURG, CREB3L2, UQCRB, LILRA4, TNFRSF17, LGALS9, ATP13A3, ARMCX5,
TRAM2, LGALS3BP, ARL6IP5, MMGT1, CUX1, AATF, CARD8, NOTCH2, UBE2L6, NEK7, SRPRB, BAHCC1, DENND11, PARP14, LTO1, SP140L, BIK, CAP1, CFLAR, UCHL1, NADSYN1, MGAT5, SLC7A1, GPC6, SH2D3C,
JAK1, VIM, LAMP2, FAM3C, FDPS, CSRP1, UBA7, ARRDC2, LRRC8D, TRANK1, DHRSX, ATP2A2, FUNDC2, SDF2, KRTCAP2, EXOC2, B2M, SLC5A5, NUP37, USP9Y, ARMC1, AGK, BRPF3, TUBB, EFHD2,
CBX7, KYAT3, VANGL2, VPS54, GGH, BTG1, LPXN, MSN, GPR155, SYNGR2, RMDN1, BECN1, PTRH2, SFXN2, BSPRY, SUN2, DNAJB1, ANXA6, KDSR, EIF3L, FAM50B, RNF135, CNRIP1, PER1, SLC71A1,
IFIT5, BRCC3, PLEKHO1, ZDHHC18, SQSTM1, RAB11FIP1, ZNF304, ILRUN, PLXNB2, RAB8B, B4GALT2, NUB1, DNASE1L1, SIAH2, M6PR, CD82, RHPN2, RCN1, PAM16, PPP2R5A, CLNS1A, KIAA0040, ZNF865, MBNL1, CCNE2,
RAB36, PMP22, IPO5, HLA-E, RXRA, SPECC1L, MICALL1, UBE2G2, JOSD1, CD38, NAAA, LDHB, CTSH, C14orf132, KLF10, FOXJ3, LAPTM5, IFI30, BRF1, MTA1, EEF1A1, PYDC1, ASCC2, GALNT10, NUDT19,
GNB4, NF2, NUP50, AGPAT1, FADD, SAMM50, TXLNA, NNT, ERAP1, RUNX3, POLR3K, FBXO7, DLGAP4, FLNA, TMEM50B, APOBEC3H, PARK7, HMGXB4, SCMH1, ANAPC15, TRMU, ADCY9, LACTB2, FYTTD1, TMED2,
LRP12, TCIRG1, FOXRED2, ARAP2, SCAMP2, MFGE8, MAN2B1, KCTD17, LHFPL2, CHST11, HLA-DPA1, ZNF75D, ZIK1, NRDC, YBX1, APOL2, TRAPPC10, FABP5, SFI1, IREB2, SLC16A7, TUBB6, NCK1, MRPS34, EEF1D,
ELAPOR1, NT5C3B, CCR7, SRFBP1, NBR1, TAPBP, RNF170, SLC20A1, RBFOX2, BCR, CRTAC1, CCDC50, SSR4, HSH2D, ERVK3-1, NUCB2, RAB6A, CARNS1, TNFAIP3, ICMT, MTPN, SLC39A8, FURIN, AK4, CD9,
HLA-A, EMP2, ESCO2, CD22, ATP5MC2, KDM5D, YWHAH, HIVEP1, PTPRJ, CNOT9, DNAJC14, SLC37A1, TRIB3, ANXA2, DNPEP, SND1, PLIN4, SGCE, RRAS2, RNF19A, ADARB1, TBC1D2B, ATP6AP1, RPL35A, APOBEC3G,
PKP2, DCAF7, PEX2, ALG8, COPG1, NCOA2, AGPAT3, RPS19BP1, CABLES1, EIF1, CLIC1, STEAP3, CTNNA1, SYNM, PTP4A2, SKAP1, GRK3, DHCR7, ANKRD33B, RBCK1, ITPR3, KIF13B, CHSY1, CLPTM1, EMP3,
GSE1, KCNJ12, ABHD15, DAD1, MMADHC, BHLHA15, PLEKHA2, LTB, PA2G4, CKAP4, DNAJB11, USF2, GUCD1, UCP2, MGST1, ARHGAP6, ARHGEF11, GYG1, PRDX1, AARS1, PSMD11, CBX5, YARS1, PEA15, LAMTOR1,
MPRIP, SP100, MTX3, PRDX4, ATF4, GYS1, FCGRT, RNF212, FBLN1, RASSF3, GALC, SMIM19, TXN2, TAB1, NFATC2, GPAT4, ETFA, HSP90B1, ZNF800, PDIA4, ATP1B3, MTERF3, SLC35D1, NDUFC2, DTX4,
IFI35, THEM6, CBX6, MIURF, TMEM243, DDTL, SMAD3, UBXN2B, ERC2, RRS1, MS4A1, SP140, IKBKG, RNF213, DPEP2, CGAS, IDH3A, HDGFL3, ZIM3, HDAC1, SELENOS, HERPUD1, VPS13B, TMEM63A, PITPNB,
PPT1, ELOC, CCNQ, APOL3, ABHD2, FBXL5, SH2B3, BCL2, STBD1, SELENOT, NFKB2, NXPH4, ICOSLG, SNRPD3, NSMAF, PPTC7, ADD2, SPOPL, MRPL15, TRIM22, C1orf52, PSMA4, KLHL5, AP3S1, SLC7A7,
MRPS33, PSME2, CAPNS1, P4HB, UBE2I, LRRC59, TMC6, ATP6V1C1, PSME1, PIK3R3, OAZ2, TMEM70, MYO18A, TMEM109, RPS16, TERF1, ALG1, SETD7, ATF5, SOAT1, ARHGAP5, MBOAT7, EFCAB14, TES, SLC7A6,
NUP153, RANBP2, PAQR7, TMED3, SLC2A1, KLHL6, SORT1, FLNB, SUPT6H, PAAF1, BTN3A1, SLC2A11, SPCS2, PACS1, DOCK10, ZNF101, ERP29, RPL13A, RTN3, TP53, SOX4, SLC61A1, RBM47, TRAM1, HEY2,
PIK3CG, CFH, TTC7A, RNF111, RPS20, GINS4, GNPTAB, TMEM59, SIN3B, PCBP2, LEF1, SNF8, RREB1, RIMS3, PCBD1, HSF5, NEU3, PHC2, IRAK1, GIPC1, CDK14, CPNE3, DNMBP, SEC24D, PEX6,
CHMP2A, SNX9, NFE2L3, TNIP1, ZNF275, IKBKB, LAGE3, ATP6V0E1, MYH9, CD63, PARP12, DOCK9, IL15RA, LIMS1, COX6C, SELENON, RAB11A, ERI3, GOLIM4, ACOT2, S100A4, PMAIP1, IL16, SORL1, CMC4,
UBA52, RHOBTB3, FBL, SSR3, COA7, IFT25, OAS2, RNF169, LRCH1, PELI1, HAUS7, SDCBP, SYNE2, DUSP22, EML6, RNPEP, ARFGAP3, CSK, NLRP7, EIF3E, TUBG1, SLC33A1, PLEKHB1, SLFN11, NUCB1,
ATF7, TBC1D22A, CLPB, EDC3, IL27RA, EMC2, MEF2A, MESD, PPFIA1, VAMP7, MTMR3, ERGIC1, NPTX1, GFUS, SEC11C, EIF4B, RAP1B, MYLK, UBE2M, IFIH1, MAF1, TRIM72, SRSF8, COCH, RIPK2,
MAP3K13, CSPP1, TRAPPC3, ZNF706, CYTH1, DAND5, CS, HM13, NDUFAF6, TMEM179B, IGF2R, SH3BP4, HLA-B, UTY, CDIP1, CD5, RPL4, ZBTB38, GSTM1, PRR13, RETREG3, UBB, XBP1, DEGS1, SMAP2,
ALG12, PPM1L, DGAT2, IGFBP4, CTBS, LSM12, SSH3, EVI2A, AP3M2, SAMD9, AP2B1, EFR3A, ATXN10, SEC14L2, MRPL48, AAGAB, CHIC1, AGO2, MFNG, SIRAL2, CALU, UQCR10, PLEKHF2, SYNRG, SCYL2,
LTA, GNAZ, TIMP2, GPR18, AHNAK, SLC30A7, PPP2CB, CLEC2D, NDST1, NOD2, VPS35L, IRF4, PSMC4, SLC43A3, CXXC4, ZMPSTE24, EPS15, UBC, PIK3IP1, NUP107, RPL7, SPTBN2, RAP2A, PACSIN2, KREMEN1,
SCO2, TOM1, GFI1, SIMC1, MLLT6, IDH3G, ZBED4, LGALS1, IDH2, EPB41L2, AZIN1, AKAP7, MTDH, TBL2, FAM3A, ZNF597, MORC2, LITAF, PPIB, ADORA2A, SLC35B4, NAV2, EXTL3, CCT2, COPS5,
MECP2, PSMD3, COX6B1, CDKN2C, SACK1H, RPS27L, CDC42EP4, SHROOM3, FAM50A, PRMT2IP, NCKAP1L, ENY2, RPL39L, AP2S1, NR2C2AP, ESYT1, POLDIP2, RPL30, LILRB4, SLC10A3, HCST, IMPDH1, ADAM28, SLC25A5, GRAMD1A,
NUGGC, MTHFD2, FUT4, CMIP, MYADM, KMT2B, KDELR1, MAP1B, SIPA1L3, LRRCC1, PPP6R1, H2AC25, CD99, DEPDC1, EXTL2, CSNK1E, IMPACT, CABIN1, NTAN1, CAMKK2, STK10, RPN2, HLA-C, DPY19L4, NUMA1,
AAAS, ORAI3, GSTP1, PSMD8, PSAT1, PPP6R2, NCF1, MAPK13, RASGRP3, MYO1E, F8, MCTP2, GAS7, TRIM8, COA4, LAMC1, DCAF13, BET1, GLYR1, RASSF2, RELB, RTCA, IRF5, WNT16, SFT2D2,
CERS2, C2CD3, CYFIP1, SNX20, HMOX2, CRTAP, WASF2, HLA-DQB2, NFKBIA, ADGRA2, FZD6, SLC39A6, FBXL17, GRAP2, MACO1, NSUN2, SMAD1, PLPP5, SNN, ATP2C1, SPINT2, TCF7L2, SURF4, CIB1, PTPRF,
LAIR1, TVP23B, SSH2, NBPF3, MBTPS1, PSENEN

Down-regulated or lower (1614):
SUN1, MAML3, DENND6A, PYGM, LRIF1, PTGR3, GDA, SCRN1, CDKN2AIP, NUDT17, CD207, MRPS14, SELENOP, SATB1, TOMM40, LCT, CDC25A, ARHGAP35, SSRP1, ATP6V1B2, EID1, FYB1, ZWINT, PHLPP1, TOPORS,
STX3, CINP, CAMK2B, BCCIP, GATB, NIPSNAP3B, UCHL3, LRRC14B, SLMAP, RFC2, CD86, HCLS1, ZSWIM6, TRIP13, TTC21A, H2BC21, ANKRD26, RNGTT, MKRN2, ENPP4, ST6GALNAC6, ZNF839, KCTD15, MMP12, SLC25A37,
TAF8, OARD1, MYH10, MMS19, MRPL13, YLPM1, RABEPK, DHTKD1, GORASP1, ZNF438, KNSTRN, SEL1L3, PRKD2, ACBD6, NPPA, H2BC5, SF3B3, SLC30A4, RNF139, MEIS1, SIPA1, SLC48A1, CKAP2, BBOX1, MT1F,
ACKR3, KIAA1143, ZBTB26, TEX10, ZCCHC10, COG8, NLRP2, MTAP, CDC42BPB, PIK3C2B, CRKL, ZNF107, CRACD, RIPOR2, CHEK1, SSB, CXXC1, CPSF4, FBLN2, ZRANB3, HOXA10, RBM6, STOX2, KHSRP, PDIA5,
TNR, UTP20, KCNQ2, HRH3, RANBP6, PUS7L, NPW, FCMR, PPP1R16B, RALGPS2, CCL3, BAMBI, CDCA7, TRAP1, NPAT, PCDHGC3, BMP7, PDCD6IP, PHF8, MTHFD1, CCNA2, MCM8, DMAP1, SETDB1, CGGBP1,
MRPL49, DHX34, GPAM, PRPF8, CIRBP, PRKRA, BNIP3, PCM1, HUNK, NXPE3, PRKX, CSTF2T, MRFAP1, FAM81A, POLD2, SEPTIN8, MTMR12, SLC38A1, CEP57, CHRD, SMARCA5, CHPF, PCDH9, TSKS, EIF2S3,
ATOH8, H3-7, USP44, AMDHD2, PKP4, BRK1, SQLE, FAM149A, HOXC11, ZFP62, NKAIN1, POC1A, TBC1D22B, PRKAB2, FERRY3, RMP64, RTN4RL1, RBM4, RBM5, SIX5, USP11, OR13A1, VPS45, CCT7, TRAPPC2L,
BTBD3, PHYH, TBCK, PDPN, INCENP, USP39, SPIN4, MMP1, ARPC1A, METTL1, MMP15, TMEM131L, TRERF1, DCTN4, MPZ, PCMTD2, HLA-DRB4, BID, FASTKD1, ATP6V1E1, ALKBH8, NOLC1, GTPBP4, DCBLD2, SMOX,
ERCC2, SOCS4, S100PBP, PARVG, NSMF, PPIL1, CAMKV, ZNF804A, GDNF, CLUH, SARS2, MSX1, ABLIM1, LONP1, FANCD2, POLR3D, RBM20, LARP4B, PUM2, TMEM100, SAMD11, RPL7L1, GATC, TCEAL9, IRF8,
IQCK, CDK4, FAM177B, PPP2R3C, NTN1, F2R, ZNF22, ANKS6, TKT, ATP6V0D1, RNF20, HDLBP, IQGAP2, C1orf115, RIMBP2, WWC1, CUL5, SMG6, AMN, XYLT1, GATD1, SF3B2, NCAPH, NAV1, WSCD1,
CCNB1, ZNF90, MICU2, SRSF7, MCM3, PRAG1, KHDRBS2, AKIRIN2, POLR1D, RFXAP, PRKDC, TCL1A, SLC39A10, EIF1AX, ZSCAN18, RCBTB2, TIMM8B, RANBP1, PNMA2, DDX43, ADGRG6, PDE9A, MINDY3, FAN1, CSF1,
RNASE7, C10orf71, KIFAP3, VASH1, PPP5C, TSC1, TRIQK, DIP2C, NDUFB9, ZNF415, PRPF19, CD3E, RTKN2, MAGEB2, MAST4, ZNF655, EHD3, POU2F2, RPP25, FBXW9, CCR6, ARMH1, PEX19, VAPB, MED28,
JADE3, TMPRSS2, WEE1, PPFIBP2, TRIM44, PTPN7, POLD4, XG, PHB2, NUP93, PLCL2, RAD51, NFX1, MAGED1, DNAJC9, NBPF1, ARPP21, EGF, NUP58, SETDB2, HADHB, ZDHHC3, AASS, WIPI2, CDK16,
EEF1B2, GPD1L, NUDT15, EIF2B2, BEX3, ATP6V0E2, SECISBP2, H2BC11, IFT172, SIGLEC5, VDR, CHDH, CAMK1D, IGF2BP3, ZNF248, PWWP3A, SGF29, BHLHE41, MFHAS1, MTBP, COPG2, ARHGAP19, CTAG2, GJD3, TSC22D1,
PGC, B3GAT1, SIGLEC7, MICU3, ZNF260, ZBTB39, SYK, PNRC2, OSBPL10, HACD1, H1-0, ROBO2, CDC45, GUCA1ANB-GUCA1A, TRAK1, HIRIP3, TRPC6, PRKCB, USP25, CDKN2A, SP3, ADGRG5, NOL10, IGLL5, NELFA,
CD27, CDC16, RHOXF2B, TRAF3, WDHD1, SETD2, COMMD3-BMI1, MPDU1, MORC4, ZNF512, BHLHE40, JAM2, NKAPD1, TMEM123, AASDHPPT, CHD1L, SUCLA2, CSNK2A2, PDHA1, REC8, OPTN, ATM, FDXACB1, RASSF3, HNRNPF,
TRAIP, KCTD6, WDR48, PLCB2, UHRF2, FTO, ACBD7, JRKL, RCAN2, RPL29, SFRP2, ZFHX3, GNL3, MAEA, TXNDC16, BCOR, STAM, MTMR6, TBC1D5, ZNF439, SMU1, PAWR, ZNF878, SPC25, EIF3C,
KNOP1, RRP36, NTF3, INTS6, PLEKHG1, BRD9, JADE1, TARS2, TAS1R3, ISCA2, GOLGA7B, ADGRD1, SENP1, PRDX3, POM121C, MCRS1, CRABP1, MCM10, ZNF649, SIGLEC9, GTF2E1, DBN1, NXN, PIGV, EPHB2,
PPAN-P2RY11, TMEM170A, TFEB, SCD, LDB2, OTUD4, NR3C1, PBDC1, IGF2BP1, FAM20C, BIVM, SLC8A1, RBM22, CFDP1, NIBAN1, DBNDD1, CNTN6, SMARCD3, IFNW1, SHMT2, DIAPH1, DIRAS1, CCDC88C, COA5, KMT2D,
SCAP, GATM, CRBN, SLC25A29, APBB1, HLA-DMB, GALNT15, LRRC57, IGL, SLC43A1, SYNGR3, UTP25, ADAM12, SIPA1L2, THYN1, FAM120A, SIX1, ZW10, SYAP1, TASOR, XPO7, CCDC152, MDN1, THSD7A, PDE4D,
ILF2, PTPDC1, ECSIT, SLC7A3, NTPCR, ARMC9, RNASEH2B, WSCD2, ALG13, ABCA3, CDK5RAP2, SMARCD1, DCUN1D5, SLC41A3, ABCA6, PTER, CYTIP, SAE1, TSC22D3, ATP5F1C, C6orf89, GGA2, ABCA2, KLHDC3, IDI1,
USP19, RHOQ, METAP1D, MCM4, FDFT1, EIF4A1, POLE3, ZNF117, THUMPD1, WAPL, PITRM1, IP6K2, MYF6, SATB2, IFI16, PELI2, PNPLA8, RAD18, ZXDC, IFT22, FAM162A, GLT8D1, LMBR1, RALGAPA2, ZNF414,
MAP10, H2AC6, TLE2, ORC6, RUSC2, DNMT1, ACTMAP, SLC6A4, FGF9, RPUSD2, MBTD1, TRAPPC11, ERBB4, FNBP4, CCDC184, GPM6A, NCOR2, NDC80, ZDHHC8, ZNF555, YWHAE, TRPS1, GINS2, TRRAP, DIS3,
BMERB1, SIK2, ZFAND3, MAP3K9, PRPF6, RBM15, NDUFS1, ERC1, PAXIP1, TMEM18, PODXL2, ELF2, ARLN, S100A13, LSP1, GTF3C2, CSRP2, SCD5, VILL, CLASP2, FRMPD3, WDR31, TP53BP1, SEPTIN11, MKRN3,
H2AC4, CECR2, CLDN5, DIDO1, MIPEP, ATP6V1A, GNPAT, COMMD3, INPP5D, DGKH, FSD1, SUGCT, TMEM198, ADRA2C, SF3A3, ADPRHL1, EEF2, PCGF1, EHMT1, TRMO, ELL3, PREX1, AMOTL1, GLI1, GNAS,
UBAP2L, SETD5, RPGRIP1L, CYRIA, CTNNB1, DCAF17, ELOVL2, RIC3, FASTKD5, VAC14, ZNF213, CDK11B, DPH3, CDCA7L, CDC34, NKX2-5, HNRNPA3, VPS37C, MED6, MCPH1, CLEC16A, TLE4, TDP1, CCNJ, GIMAP8,
RCBTB1, MRPL37, KAT5, SV2B, ASB8, PPIP5K1, DPH1, LIN52, RAG1, SLC38A2, KLC1, GDI2, NEU4, ARL8B, ARL3, CD247, IMP4, MLLT3, ZNF823, DUSP28, ABCA1, MYO1E, MBOAT2, WNT5A, KBTBD6,
HOMER1, XPOT, FJX1, ALDH2, WDFY1, DDX56, CITED2, SHROOM2, DYNC1I2, NPIPA3, SPDYC, PHF2, RCOR2, NCBP1, PAFAH2, KIAA1217, CSTF2, TTF2, JMY, DIP2B, OSR2, SH3BP5, H4C15, TGFBR1, KCNQ3,
IFT81, SYT3, FGFR1, COQ7, DPYSL3, CEP192, GAPVD1, PLK1, MTSS2, MRPS10, HTRA3, XRCC2, PRDX5, SPICE1, CCR2, USP28, CTCFL, LAPTM4B, ZNF69, RCAN1, MRPL9, BICD2, ZMYM2, MAPK1IP1L, SLC44A5,
SCAF11, LZTS1, ZC3HC1, RPL34, MYO1D, HOXA9, PLEKHA1, NEK3, KIF5A, CLDN12, CTAG1A, DGCR8, MLH1, GALNT12, ZBTB32, ARL6IP1, ZNF232, PIGT, SMIM14, NXT2, NAB2, CNN2, FADS2, ZNF440, VASH2,
BUB3, SLC2A7, MTX2, IARS1, HOXC10, DDX10, ARHGAP9, ZNF891, ILF3, KIF5B, HSPA9, BACH2, MRO, ZC3H6, RASSF6, MACC1, ZNF141, SUPT7L, ZFYVE26, RPL9, ZDHHC2, VIPAS39, ESR2, PLA2G12A, UPF2,
ZNF496, MCM6, H2BC15, MARCKSL1, KMT5B, ITGA4, FES, RPUSD3, IFITM1, FBXO41, SLC6A17, ELP6, MZT1, HAPSTR1, BTBD9, RCOR1, MARS1, HOXA13, PTCH1, ACP6, YBX3, RNASEH1, EIF3H, ASAP3, RPP30,
PRICKLE1, CPNE5, SGTA, ZNF510, RIMOC1, GLO1, PDP2, RADX, C2orf81, TOX2, CUL4A, MTX1, SDC4, SLC4A1AP, DDX23, XXYLT1, KIF26B, CIBAR2, EVL, FOXD4, TUBB3, ZFX, DDB1, CNN3, NUFIP1,
ESD, NFATC1, MIX23, PTK7, INPP5J, LRRC1, RFWD3, BROX, RBM26, GTF3A, SIRPB2, SLC25A20, NFYA, CPXM1, GRK5, MEIS2, H2BC12, STAC3, ZNF730, RBM17, SPOCK2, CCAR2, RB1, NT5C2, PNPLA7,
ACO1, CARD11, GPR158, WDR43, GTSF1, INSM1, NOL4, RDX, DHX30, H3C7, MAD2L1BP, PPP2R1B, STAB1, GOT2, PEG10, ATAD2, RTN4IP1, FBH1, FAM76B, PCDHA4, EGR1, PRIM1, PRPF38B, JAML, FKTN,
VPS33A, TPM2, CCDC74A, NEK2, SEC13, IDH1, ZC3H12B, KDM8, RABGAP1, VPS37A, RPL32, SIDT1, TSFM, FRY, FGD3, DNAAF5, STMN3, SSX4B, DPYSL5, ZC4H2, GLOD4, PSMD6, PPM1E, NMT2, DMXL2,
STC2, ARHGEF12, SELENOW, LNX2, CD24, UQCRC1, ENDOD1, SOAT1, PI4KA, NUDT10, DOT1L, RMI2, COL18A1, RACGAP1, FMNL2, ZC3H15, ANKRD13B, RAD23B, PKNOX1, SAP18, JAM3, CCT3, GCNT1, POM121, CT55,
VNN2, ATXN7L3B, RAB11FIP4, PPP1R12B, MRPS16, MEN1, RBM15B, RAB39A, ZNF441, FAM120AOS, LRP6, MYD88, KLHDC8A, ACVR2B, DTX3, ZNF790, ARRB2, UBE2C, LARS2, CENPP, FOXL1, ITGA6, SFMBT2, BIRC2, PANK1,
PFKFB2, H2BC4, ARHGAP45, BLK, DCAF1, NREP, KCTD12, MCCC1, MAN1A1, CPVL, TOMM70, LRBA, CCL4, ZNF737, ZNF185, ZSCAN23, EMG1, FAM174B, DSCC1, GAR1, ZHX1, SNX12, PTPN18, RBM39, PMPCB,
DTL, ARF3, GCSAM, H1-2, NANOS3, NAT10, IDH3B, GLRA3, SQOR, MRPL35, PPP1R3E, TTC12, GINS1, OXGR1, ABI3, FZD5, FAM204A, KLF15, KDM5B, TBKBP1, CCN2, RAD51AP1, XAB2, CAAP1, POLM,
ZNF589, SND1, CLCN6, MSH2, BAZ1B, SESN3, QRSL1, DCTN2, DMAC2L, BNIP3L, AFG2A, RPS4X, ATP11A, TNFSF4, STRBP, MTMR2, CIPC, CNOT7, AHCY, ISL2, RAB30, CTCF, NUP88, NOL8, PPP1R9A,
EEF1A2, MGMT, PDCL, ZHX2, SRRM2, GFI1B, ENPP5, TUBGCP2, INSYN2A, ARL5B, RGPD4, NOMO3, EYA4, RFTN1, NKTR, DQX1, COX15, SLC27A2, LRPPRC, SMARCC1, EIF4G3, BCL2L13, CHST2, ZMIZ1, TASOR2,
TMEM65, UHRF1, GLIPR2, TAF3, PLRG1, SP4, GTPBP8, LPL, MED4, OSBPL3, PDE4A, MSANTD4, ABAT, CPTP, CNPY3, HMGCR, SYP, GCDH, ZAP70, WDR37, RASL10B, ARPC5L, RPAP3, DCAF15, NCAPG2,
ZNF799, RINT1, LMO2, TOMM34, KPNA3, TRAPPC6B, DYNC2I1, NCKAP5L, AFAP1, SLC25A1, TMEM170B, OR2B6, TROAP, CLMN, NEK4, TMEM259, ACTG2, TMPRSS3, UTP4, NUDT5, FAM91A1, RAB31, FAM193A, BMP3, CT45A1,
PAIP2B, BLNK, GRPEL1, TRIB2, POU2AF1, VWA5A, KANSL1, PIBF1, CCDC167, ALG9, NDUFS3, SMC6, ATP5PB, SMG9, SPRR2F, PLCB1, CAMTA2, PPID, TRIB1, ZFC3H1, MVB12B, PRSS21, VPS51, EBF3, POU3F3,
CPSF7, ZNF789, RPL15, WDR77, DTNB, ZNF302, RSL24D1, ITPRIPL2, DOCK1, EXOSC9, TRMT61B, IFITM2, ATP5F1B, UTS2R, POLR2E, APOM, PMS2, SH2D2A, ATP6V1G1, STS, UMPS, CIBAR1, TTC9C, SDHD, ZNF44,
FEN1, RCSD1, COBLL1, SPG11, ZNF700, HSP90AB1, RANBP10, CCT4, ZNF562, ACO2, HOOK2, APCDD1, ATP1A3, EVPLL, NFATC4, AFF3, ZNF10, ZNF106, RIMKLB, PLCXD1, WDR17, SGPP1, LGI2, FZD1, SLC68A1,
DDX1, TMEM154, PPIF, ZMYND8, C12orf42, TADA3, PRDM15, FASTKD4, PFKP, RPIA, MTMR14, KLHDC10, UBL3, RPL14, CDT1, PNMA8A, RAD21, NRP2, PNPLA2, DBNDD2, LRP3, HADHA, PIGU, EML4, DPCD,
CDADC1, APOD, ABR, RUBCNL, PUS7, CYTH3, HOXC13, PAPSS1, ANKLE1, ZDHHC20, WDR82, DEPP1, RASGRP2, PDLIM1, IMPDH2, NSUN6, STK32C, BICDL1, CYGB, CIC, NUP35, PITPNC1, KDM3A, RBM8A, CFAP92,
TTC31, PRAME, SH3BP2, HIP1, MSMO1, GPHN, IGHMBP2, EAPP, MFN2, LIPG, OTUD3, KBTBD3, DVL2, RAP1GDS1, CBX3, SEPTIN6, ZNF607, FNDC3A, QARS1, CAB39L, MCTP1, MAT2A, HLF, KDELR2, SLC12A6,
MUSK, PRKCA, DLEU7, HMGCS1, CTXN1, ENO3, MRPS18A, GLYATL2, EIF3F, TMEM38B, ENOSF1, ABHD18, LONRF1, SAFB, FARSA, SIX4, OGDH, OXNAD1, RHOBTB2, PJA1, ANKRD34A, ITM2C, KCNC2, FDX1, FOXRED1,
RIOX2, CWF19L2, GORASP2, ALKBH1, SCARA5, HECTD1, PFKFB3, FGD2, TSHR, DNAJC11, BORA, KLF12, FOXA3, HMGA1, IL32, TIAM1, CEP126, MAGED4, MARCHF1, THPO, TENM4, KIF13A, KANSL2, TRAF3IP3, PIGM,
MSL3, LYRM1, STX7, MEX3B, ATRNL1, MRC2, TP53I3, SCML2, ZBTB34, MADD, TSPYL4, S1PR2, PFKM, SLC25A11, PAFAH1B3, STK4, KLRC3, PLTP, BCAR1, SPIN2B, STARD9, PTCD3, TBCC, MNX1, NELFCD,
RBL1, CHKA, EXD3, RAD51AP2, DPEP3, ACTR8, RNF8, XPO5, ATP5MJ, WDR18, NRARP, RBM18, RLIM, TP63, PEX26, DNTTIP1, MYCBP2, IGF1R, GSK3B, CNKSR3, LDB3, SF1, YBX2, ZNF704, DNAJA1,
AICDA, CEP97, FAM216A, EML1, ING4, IGSF1, TLX2, DAG1, SLC30A1, RFC3, PSD3, DCUN1D2, NUCKS1, BCL11A, TRDMT1, HUWE1, ANKRD16, PBX3, RNF123, ATP5MGL, GIGYF1, KLHDC4, THEM4, KCNJ11, BAG1,
TMEM181, CDHR3, MSI2, PAX5, GPN1, BBS9, LBX2, TCAF1, TMCC2, CHTOP, EXOSC8, RSU1, OAF, GPR176, KCNA3, INSIG1, CSRNP1, TMPRSS15, POLK, APOB, SBNO2, CMTR1, DMD, GSTCD, CHFR,
NDRG3, SPATC1L, TNFSF8, VPS36, MMAB, MRPL57, OR7D4, SH3YL1, TIMM10B, BEND4, PELP1, SASH3, FAM43A, ARL10, CLDN23, PRCC, UMODL1, ZNF486, PROX1, METTL22, ATOSA, ZNF469, RNF144B, RGS16, WDFY2,
SUV39H2, RAB33B, SNX4, GMFB, NUDT11, ZNF554, CADM1, TTL, SOX11, CCR1, PCDHGB1, AMN1, SRF, PPIG, PNN, RPL21, C17orf100, ZBTB37, TRIM32, PHKB, TSTD2, ZNF253, WDR74, PPP2R5D, GFOD1,
VPS11, LAMA2, SCAND3, HOXA4, TNRC6A, NEGR1, MBD6, C9orf72, RUMY4, OSBPL8, DYNC1H1, TAF2, NUDT6, NDUFC1, PDHB, TFG, CSTF1, SMG1, SLC25A21, TBX15, GANC, SUGT1, DNMT3A, MTCH1, SYT12,
NSD2, DEF8, EXO1, CCDC12, SMYD4, USP4, APP, MYC, SMPD3, NONO, SNX30, DPYSL2, AOPEP, KANK1, MYLK4, UBQLN4, RAP1GAP2, NTAQ1, MOK, KIAA1958, SNRPN, POU4F1, TLR7, COASY, CNDP2,
HIGD2A, GNG11, SDR39U1, PDCD2, PARP4, HSPG2, ATP5MC3, ADD1, PALD1, MYRF, EIF1B, FSTL5, DLAT, CRIM1, GABRA4, ERAP2, CLCN4, WASHC5, PUDP, CTNNBL1, PHGDH, TUBA1A, PKIG, MIB1, SHANK1,
MAD2L1, SEPHS1, TRAPPC2, ERCC6L2, PTPRT, PBRM1, GAS1, TUB, UBP1, SERTAD4, CRK, MTARC2, SOCS2, AGPS, POLR1A, SCN2A, AIMP1, POLR1B, RPUSD4, SMYD5, CD180, TUBB4A, CHMP5, IQCB1, B4GALNT4,
ABHD10, CDC123, TCEAL4, SAYSD1, ETF1, ZNF367, C4orf46, NR6A1, EIF2B4, PDPK1, SLC25A4, IPO9, PLA2G10, ZNF445, RAB12, RUNX1T1, TIPE1, ITFG2, RGS6, TEAD2, USPL1, KCNK5, MRPS27, SCN4A, AKAP11,
ARIH2, CYFIP2, EXOSC10, NUP188, NLRC3, CHD6, MAPKAPK3, MRRF, PRPF4, SLC2A5, PCIF1, ATXN1, TXLNG, COLEC11, APTX, NAE1, FAM107B, RRP9, PUM1, XPO4, BEND7, DCAF16, BRD1, OGG1, SYT17,
CDK8, BRD3, FCGR1A, SLC35F2, AVL9, THEMIS2, TUBA4A, FCGR2B, PITPNM1, MED20, SBK2, SEC23A, RANBP3, HMX2

Gene list: GSE116810 5 V 1 SELINEXOR HUMAN
Study: GSE116810
